Gene list: BRD-K19220233_JNK-9L_MCF10A_3_h_1.11_um
Species: Homo sapiens
Database: Harmonizome dataset LINCS L1000 CMAP Signatures of Differentially Expressed Genes for Small Molecules
Set type: small molecule perturbation
Association: gene-small molecule associations by differential expression of gene following small molecule perturbation
Measurement: gene expression by L1000 assay

Increased expression (46):
- LAMC1 (laminin subunit gamma 1)
- LTBP3 (latent transforming growth factor beta binding protein 3)
- EAPP (E2F associated phosphoprotein)
- KCNJ16 (potassium inwardly rectifying channel subfamily J member 16)
- SYT1 (synaptotagmin 1)
- SERPINF1 (serpin family F member 1)
- SERPINE2 (serpin family E member 2)
- MMP11 (matrix metallopeptidase 11)
- PFKM (phosphofructokinase, muscle)
- PECR (peroxisomal trans-2-enoyl-CoA reductase)
- TFF1 (trefoil factor 1)
- FLNA (filamin A)
- FOLR1 (folate receptor alpha)
- NEFH (neurofilament heavy chain)
- COL3A1 (collagen type III alpha 1 chain)
- 1060P11.3
- IPO13 (importin 13)
- SH3BGR (SH3 domain binding glutamate rich protein)
- CARMIL1 (capping protein regulator and myosin 1 linker 1)
- TSPAN7 (tetraspanin 7)
- LGALS1 (galectin 1)
- CD44 (CD44 molecule (IN blood group))
- MAP1B (microtubule associated protein 1B)
- CALD1 (caldesmon 1)
- TFPI2 (tissue factor pathway inhibitor 2)
- EGR3 (early growth response 3)
- METRN (meteorin, glial cell differentiation regulator)
- DNAJC12 (DnaJ heat shock protein family (Hsp40) member C12)
- SCUBE2 (signal peptide, CUB domain and EGF like domain containing 2)
- CHL1 (cell adhesion molecule L1 like)
- ABHD2 (abhydrolase domain containing 2, acylglycerol lipase)
- AP3D1 (adaptor related protein complex 3 subunit delta 1)
- NDUFS8 (NADH:ubiquinone oxidoreductase core subunit S8)
- EGR1 (early growth response 1)
- SEZ6L2 (seizure related 6 homolog like 2)
- HBB (hemoglobin subunit beta)
- VCAN (versican)
- EIF5A (eukaryotic translation initiation factor 5A)
- CDH1 (cadherin 1)
- PGAP6 (post-GPI attachment to proteins 6)
- EEF1A2 (eukaryotic translation elongation factor 1 alpha 2)
- NID2 (nidogen 2)
- PRDX2 (peroxiredoxin 2)
- PTPRN2 (protein tyrosine phosphatase receptor type N2)
- COL1A2 (collagen type I alpha 2 chain)
- CLDN10 (claudin 10)

Decreased expression (84):
TSKU, SRSF7, RHOB, MCL1, IL18, ALOX15B, CEBPB, CDCA4, CLU, TARP, CD163, SGK1, MAP3K4, NET1, CRABP1, GADD45B, FOXO3, MAPK1IP1L, SESN1, CDC25A, DKK1, CHIC2, ARL4A, RRAS2, PMAIP1,
RPL37A, IRS2, PTGER4, NFIL3, CHI3L1, PTN, C1QA, WEE1, GADD45A, RPP38, RGS13, DNAJB1, MTF2, AUTS2, SNX11, NR3C1, TSC22D3, CCNF, CD24, TCF7L2, HSPH1, TSC22D2, TFAP2C, N4BP2L2, USP1,
TSC22D1, SERPINE1, SCGB2A2, ARID4B, TENT5C, PPP4R3A, ADM, MED17, CCNA2, ARHGAP29, RARRES1, TP53BP2, SLC30A1, DDIT4, FZD7, THAP12, BCL6, GCH1, EFEMP1, ASS1, C1QB, CNOT4, SAP30, RGS2, KLK5,
CREB1, TGFBR3, KIF20A, PELI1, KLF4, HNRNPDL, MYC, ADRB2, TBX3
